Gene list: Low-Complexity Hnrnpg Co-Transcriptional Pausing GSE114311 4
Species: Homo sapiens
Database: Enrichr library RNAseq Automatic GEO Signatures Human
Study: GSE114311
Set type: genes differentially expressed between conditions of a GEO RNA-seq study

Up-regulated or higher (250):
AC005682.6 ADAMTS1 ADAMTSL1 ADGRE1 AGGF1P2 AK7 AKAP3 AL031664.1 ALDH1L2 ALDH8A1 ALDOB ANG ANKRD12 ANKRD29 AP000304.12 ARL14 ASNSP1 ASS1P2 ATF3 ATP1B2 B4GALT1 BCDIN3D BEST1 BHLHE41 BMERB1
BMP2 BMP3 BNIP3 BRCA1 BST1 C1GALT1C1L C22orf46P CCBE1 CCDC158 CCDC80 CCND2 CD24 CDCA4P4 CDH1 CEACAMP10 CEP126 CFAP43 CFAP52 CMYA5 COL14A1 CREB3L2 CREB3L4 CSKMT CTB-52I2.4 CTD-2013N17.1
CTH CXCR4 CYP1A1 CYP21A1P DCT DDIT3 DEPP1 DFFBP1 DNAH17 DNAH6 DNM1P46 DYNAP EDNRB EEF1E1P1 EGR1 EGR2 EGR3 EIF4E1B ELMO1 EMP3 ENPP7P1 ESCO1 ETV4 FAM187A FAM231D
FAM86HP FAM86JP FBXO36 FBXW10B FBXW4P1 FHAD1 FIBIN FOS FOSB FRMD4B FTH1P23 FTH1P3 FZD4 GCC2 GEM GNG4 GNRHR2 GOLGA4 GON7 GPR19 GPRC5A GS1-259H13.13 H1-0 H1-5 H2AC11
H2BC15 H3C10 H3C6 HAS2 HERPUD1 HIVEP1 HK2 HNRNPA1P8 HOXB4 HOXC12 HSPB8 IFIH1 IFNA20P IGF2BP2 IGFN1 INCA1 INHBA INHBE INSM1 IQCH ITGA8 ITIH6 JAG1 KCTD11 KCTD12
KIAA1217 KRTAP19-1 LACTB2 LAMA4 LCMT2 LINC00680 LINC03124 LMOD1 LONRF3 LRATD1 LRATD2 LRIF1 LRRC66 MAB21L4 MAP1B MBNL2 MEIOSIN MEOX1 MSL3B MTTP MTUS2 MUC20 MYCL MYO1A MYOM2
NEURL1B NIBAN1 NKX1-2 NLRC4 NMRK1 NMUR2 NPIPB15 NUP210P3 NUS1P2 OLFML2A OPN3 OSTN OVOS2P PADI2 PDCL3P4 PDGFB PDK1 PHB1P13 PITPNC1 PLA2G4C PLEKHH2 POC1B-GALNT4 PPP1R3E PRKCB PTAFR
PTENP1 PTX3 RALGAPA1P1 RASSF4 RHCE RIBC1 RIGI RIN2 RNF148 RP11-1070B7.1 RP11-287D1.3 RP11-288H12.3 RP11-335G20.7 RP11-471L13.3 RP11-507M3.1 RP11-576N17.3 RP11-616K22.1 RP11-618P17.4 RP11-644F5.10 RP11-677M14.5 RP4-595K12.2 RP4-706A16.3 RP4-713B5.2 RP5-1056L3.3 RPL4P6
RPS9P1 RPSAP18 RPSAP9 RSPH3 SAXO2 SERBP1P5 SFTA3 SGPP2 SH3RF2 SKIDA1 SLC1A4 SLC2A12 SLC2A3 SLC35G2 SLC6A13 SLCO5A1 SNAI2 SNX19 STC1 STUM SULF1 SUMO4 SYP TCEAL7 TCERG1L
TCF24 TGM2 TIMP3 TLCD3B TMEM100 TMEM69 TMOD1 TNC TNFRSF10A TRIB2 TRIM7 TRIM9 TUBA1A TVP23A UBA52P6 ULK4P2 WDR31 WIPI1 WNT2B WNT8B XBP1 YY2 ZMAT1 ZNF177 ZNF385B

Down-regulated or lower (250):
CTD-2561J22.2, GBP4, PLEKHS1, KRT18P17, RP11-168J18.6, TMEM81, PEAR1, SLC25A41, RP6-159A1.2, RP11-2C24.5, RBMXP2, TPTE2P5, KRT13, HERC2P10, ACTN3, CH507-9B2.4, CH17-164J11.1, CTC-436P18.5, NUP210L, SLC23A3, RBM44, CATSPERD, DNAH10, ZNF460, FAM81B,
CPB1, ZNF530, HDHD2, RP11-793H13.10, KNL1, LYG1, TLX1, RP11-831H9.11, RP11-562I5.1, TAF1L, EPM2AIP1, TAF7L, CFTR, RP11-697E2.6, MYCBPAP, ADCY10P1, BTN3A3, S100A14, RPL7AP33, ARHGAP30, OTOA, ST8SIA5, RBMXP4, CTD-2126E3.5, KCND3,
CLEC18B, MCEMP1, TSPYL3, TNFSF13B, ST6GALNAC2, TNFRSF10B, VAMP5, ZNF285BP, UGT2B4, KCNK12, LYG2, GRK1, RP11-325P15.1, UCP3, RIT1, CCDC150P1, PNLDC1, RP11-718B12.1, RAB41, RFPL3, MGAM, RSL24D1P6, HSP90B2P, GCNA, CTD-2545G14.7,
TBC1D26, SLC25A26, ANKLE1, HCAR3, MYLK2, CPNE9, SPRED3, SLN, CDR1, GARIN5B, RP11-85G20.2, RBMX, CD6, DDX11L2, AC069368.3, HP, TXNDC2, FAM90A2P, C1S, CTD-2132N18.3, LHFPL4, RP11-382D8.5, ZNF555, GCM1, TTC36,
CPLX3, GOLGA6L17P, MYO18B, AURKC, CDCP2, HOXA2, MTMR9LP, SLC17A8, ARMH2, CHMP3, ELF3, UPB1, EVPL, RP11-178C3.1, SERPINC1, IL17F, SLC7A9, ITGAL, GARIN1B, ELAVL3, LRTM3, TNN, PTCRA, SLC9C2, AP3S2,
CHML, IL11, OSTM1, MED28P7, INPP5D, PXT1, KRTDAP, SPATA31G1, UBA7, RSKR, ABCC13, MUC2, VWA3A, GALNT8, RP11-395C3.1, MPIG6B, GNL3LP1, HNF1A, ICAM1, BTN1A1, CDHR4, CPS1, MCF2, PLP1, AP000593.5,
SGK1, TAT, MPP4, UTP14C, RP1-130L23.1, NPM2, CICP3, CICP16, PDE6B, MLH3, CD79A, CICP22, FGF17, AC005014.5, RP11-872D17.8, FAM120C, RAB7B, RRAGB, SLC22A1, RBM12B, CPAMD8, MGAM2, ZNF559-ZNF177, SACK1C, RP11-797H7.1,
TEKT3, ZNF586, NAP1L4P1, ZNF304, RP13-33H18.1, SEPTIN14P12, NHERF4, URGCP-MRPS24, PDE2A, LCK, CDKN1A, ZNF180, DDX25, DHX9P1, GP6, AC132008.1, HOXB5, SCUBE2, AOC3, SACK1A, DIRAS3, MYH3, PODN, ZNF560, IL13,
LILRB3, ZNF814, CICP27, TEX15, DNAH10OS, ECM1, RP11-551L14.7, EDN1, ITGB1BP2, MISFA, PRKXP1, ERLEC1P1, LANCL2, TULP1, GYS2, AMPD1, NAALADL1, CIMAP2, VHLL, LAMTOR5, ZNF605, ADAMTS12, TGM4, ASB12, TTLL9,
TTLL1, MUSTN1, CFAP45, ZNF425, RP11-463O9.1, TNFRSF10D, RP1-127B20.4, LILRA6, ZNF772, DNAJC1, IL31, ACOX2, CAPN11, SDR42E2, CYP2E1, PPIP5K1, ECRG4, TNFSF14, POLH, PRSS37, CABLES2, ALG1L6P, RP11-368J21.3, DRC11L, VSTM4
